tacrine-1278
Homo sapiens, Harmonizome dataset CMAP Signatures of Differentially Expressed Genes for Small Molecules

Set type: small molecule perturbation
Association: gene-small molecule associations by differential expression of gene following small molecule perturbation
Measurement: gene expression by microarray

Increased expression (100):
- GK3 (glycerol kinase 3)
- C6orf62 (chromosome 6 open reading frame 62)
- DBT (dihydrolipoamide branched chain transacylase E2)
- PLSCR3 (phospholipid scramblase 3)
- PTAFR (platelet activating factor receptor)
- ARFGEF1 (ARF guanine nucleotide exchange factor 1)
- DTNA (dystrobrevin alpha)
- ASPSCR1 (ASPSCR1 tether for SLC2A4, UBX domain containing)
- CAMSAP2 (calmodulin regulated spectrin associated protein family member 2)
- CD46 (CD46 molecule)
- CYFIP2 (cytoplasmic FMR1 interacting protein 2)
- OAS2 (2'-5'-oligoadenylate synthetase 2)
- TPMT (thiopurine S-methyltransferase)
- NXT2 (nuclear transport factor 2 like export factor 2)
- AP3B1 (adaptor related protein complex 3 subunit beta 1)
- PHACTR1 (phosphatase and actin regulator 1)
- KCTD20 (potassium channel tetramerization domain containing 20)
- NFYA (nuclear transcription factor Y subunit alpha)
- TRAF3IP3 (TRAF3 interacting protein 3)
- PIP5K1A (phosphatidylinositol-4-phosphate 5-kinase type 1 alpha)
- RABGAP1L (RAB GTPase activating protein 1 like)
- STX16 (syntaxin 16)
- BRF2 (BRF2 general transcription factor IIIB subunit)
- LSS (lanosterol synthase)
- CRKL (CRK like proto-oncogene, adaptor protein)
- HTATIP2 (HIV-1 Tat interactive protein 2)
- MVD (mevalonate diphosphate decarboxylase)
- CHRNA5 (cholinergic receptor nicotinic alpha 5 subunit)
- APAF1 (apoptotic peptidase activating factor 1)
- FST (follistatin)
- RERE (arginine-glutamic acid dipeptide repeats)
- BCAT1 (branched chain amino acid transaminase 1)
- HIPK3 (homeodomain interacting protein kinase 3)
- CTNNA1 (catenin alpha 1)
- CLIC4 (CLIC family member 4)
- CDV3 (CDV3 homolog)
- COPA (coat protein complex I subunit alpha)
- PCM1 (pericentriolar material 1)
- TJAP1 (tight junction associated protein 1)
- NR4A3 (nuclear receptor subfamily 4 group A member 3)
- PRKAR1A (protein kinase cAMP-dependent type I regulatory subunit alpha)
- BAZ1B (bromodomain adjacent to zinc finger domain 1B)
- ELL2 (elongation factor for RNA polymerase II 2)
- ZNF675 (zinc finger protein 675)
- VPS37A (VPS37A subunit of ESCRT-I)
- UTRN (utrophin)
- BHLHE40 (basic helix-loop-helix family member e40)
- ATP13A3 (ATPase 13A3)
- HERC4 (HECT and RLD domain containing E3 ubiquitin protein ligase 4)
- PPP4R3A (protein phosphatase 4 regulatory subunit 3A)
- ZBTB40 (zinc finger and BTB domain containing 40)
- ERLIN1 (ER lipid raft associated 1)
- POLR1F (RNA polymerase I subunit F)
- PTBP1 (polypyrimidine tract binding protein 1)
- BTD (biotinidase)
- FNTB (farnesyltransferase, CAAX box, subunit beta)
- NUPR1 (nuclear protein 1, transcriptional regulator)
- RAB6A (RAB6A, member RAS oncogene family)
- TNFRSF12A (TNF receptor superfamily member 12A)
- TMEM259 (transmembrane protein 259)
- RNF6 (ring finger protein 6)
- CASP8 (caspase 8)
- ACAP1 (ArfGAP with coiled-coil, ankyrin repeat and PH domains 1)
- GTF3C2 (general transcription factor IIIC subunit 2)
- RASA3 (RAS p21 protein activator 3)
- F12 (coagulation factor XII)
- PTPN22 (protein tyrosine phosphatase non-receptor type 22)
- ENDOD1 (endonuclease domain containing 1)
- MAPK14 (mitogen-activated protein kinase 14)
- GNA13 (G protein subunit alpha 13)
- PTPRA (protein tyrosine phosphatase receptor type A)
- NAB1 (NGFI-A binding protein 1)
- RFXAP (regulatory factor X associated protein)
- GTF2I (general transcription factor IIi)
- SCARB2 (scavenger receptor class B member 2)
- ADAM10 (ADAM metallopeptidase domain 10)
- GK (glycerol kinase)
- DLG1 (discs large MAGUK scaffold protein 1)
- CTSZ (cathepsin Z)
- FBXW11 (F-box and WD repeat domain containing 11)
- MAPK1IP1L (mitogen-activated protein kinase 1 interacting protein 1 like)
- SC5D (sterol-C5-desaturase)
- SNRPN (small nuclear ribonucleoprotein polypeptide N)
- OGA (O-GlcNAcase)
- LILRB3 (leukocyte immunoglobulin like receptor B3)
- MAP3K2 (mitogen-activated protein kinase kinase kinase 2)
- MGAT2 (alpha-1,6-mannosyl-glycoprotein 2-beta-N-acetylglucosaminyltransferase)
- RALB (RAS like proto-oncogene B)
- TRAIP (TRAF interacting protein)
- CASP2 (caspase 2)
- MCL1 (MCL1 apoptosis regulator, BCL2 family member)
- IDE (insulin degrading enzyme)
- LSM4 (LSM4 homolog, U6 small nuclear RNA and mRNA degradation associated)
- ZFYVE16 (zinc finger FYVE-type containing 16)
- IKBKE (inhibitor of nuclear factor kappa B kinase subunit epsilon)
- ST8SIA5 (ST8 alpha-N-acetyl-neuraminide alpha-2,8-sialyltransferase 5)
- PSEN1 (presenilin 1)
- SNAP23 (synaptosome associated protein 23)
- DDX3X (DEAD-box helicase 3 X-linked)
- HSPA4 (heat shock protein family A (Hsp70) member 4)

Decreased expression (99):
AAAS, AAR2, ABCF3, ANKRD13C-DT, APOBEC3B, ASAP1-IT1, ATAD5, ATP8B1, C2CD2, C3, C5AR1, C6orf47, CALCOCO1, CHMP7, CNNM3, COPS7B, CPSF7, CRNKL1, CSAD, CTDNEP1, DBR1, DEPDC1, DGKZ, DIP2A, DPY19L2P2,
ERF, ERN2, FAAP24, FAM53B, FBXL15, FCGRT, FHOD1, FMNL1, GGTLC1, GRAMD1B, GTPBP6, HPS6, INPP5E, ITPKB, KAT2A, KIF13B, KIF3B, KPTN, LDAF1, LMBR1L, LZTR1, MAGOHB, MAN2B1, MAP1S, MBD5,
MBTD1, MCRS1, MECR, MED15, MED22, MGC12488, MYBBP1A, MYO19, N4BP2L2-IT2, NAA80, NRBP1, OGDH, P3H1, PALS2, PDP1, PELP1, PIM2, PPP6R3, PRRG4, RARS1, RETREG3, RPA4, RPS6KA4, RSAD1, SEC31B,
SFMBT1, SGTA, SIPA1, SIRT2, SLC29A2, SLC36A1, SMG1, STIM1, STK16, THEM6, TMEM127, TPCN1, TPRA1, TRIM26, TSSC4, UBQLN4, XPA, ZBTB48, ZFP30, ZNF16, ZNF250, ZNF629, ZNF787, ZNF862
